Organism: Homo sapiens
Source: Harmonizome dataset Tahoe Therapeutics Tahoe 100M Perturbation Atlas
Set type: drug perturbation
Association: gene-drug perturbation associations by differential expression of gene following drug perturbation
Measurement: gene expression by RNA-seq

Increased expression (100):
- FTL (ferritin light chain)
- RPS12 (ribosomal protein S12)
- HSP90AB1 (heat shock protein 90 alpha family class B member 1)
- RPL35A (ribosomal protein L35a)
- NCEH1 (neutral cholesterol ester hydrolase 1)
- LDHA (lactate dehydrogenase A)
- KRT18 (keratin 18)
- RPL12 (ribosomal protein L12)
- HSP90AA1 (heat shock protein 90 alpha family class A member 1)
- RPS3 (ribosomal protein S3)
- RPL37A (ribosomal protein L37a)
- PABPC1 (poly(A) binding protein cytoplasmic 1)
- DCBLD2 (discoidin, CUB and LCCL domain containing 2)
- RPLP1 (ribosomal protein lateral stalk subunit P1)
- B2M (beta-2-microglobulin)
- EIF1 (eukaryotic translation initiation factor 1)
- EPCAM (epithelial cell adhesion molecule)
- HSP90B1 (heat shock protein 90 beta family member 1)
- DSPP (dentin sialophosphoprotein)
- APLP2 (amyloid beta precursor like protein 2)
- SET (SET nuclear proto-oncogene)
- RPL23 (ribosomal protein L23)
- RPL31 (ribosomal protein L31)
- TMSB10 (thymosin beta 10)
- GAPDH (glyceraldehyde-3-phosphate dehydrogenase)
- HNRNPA1 (heterogeneous nuclear ribonucleoprotein A1)
- SRRM2 (serine/arginine repetitive matrix 2)
- RPS19 (ribosomal protein S19)
- RPS17 (ribosomal protein S17)
- EEF2 (eukaryotic translation elongation factor 2)
- RPS8 (ribosomal protein S8)
- RPS6 (ribosomal protein S6)
- MKI67 (marker of proliferation Ki-67)
- RPS13 (ribosomal protein S13)
- EGR1 (early growth response 1)
- FTH1 (ferritin heavy chain 1)
- RPS27A (ribosomal protein S27a)
- NPM1 (nucleophosmin 1)
- PGK1 (phosphoglycerate kinase 1)
- PPP1R15A (protein phosphatase 1 regulatory subunit 15A)
- RPL11 (ribosomal protein L11)
- EIF2S2 (eukaryotic translation initiation factor 2 subunit beta)
- LOC102724023 (glutamine amidotransferase class 1 domain containing 3B)
- EEF1G (eukaryotic translation elongation factor 1 gamma)
- KTN1 (kinectin 1)
- RPL26 (ribosomal protein L26)
- RACK1 (receptor for activated C kinase 1)
- RPL30 (ribosomal protein L30)
- RPL37 (ribosomal protein L37)
- STAT1 (signal transducer and activator of transcription 1)
- RPL7A (ribosomal protein L7a)
- ZSWIM6 (zinc finger SWIM-type containing 6)
- RPL19 (ribosomal protein L19)
- PTMA (prothymosin alpha)
- RPLP2 (ribosomal protein lateral stalk subunit P2)
- HSPD1 (heat shock protein family D (Hsp60) member 1)
- MLEC (malectin)
- RPL13A (ribosomal protein L13a)
- HNRNPU (heterogeneous nuclear ribonucleoprotein U)
- PMEPA1 (prostate transmembrane protein, androgen induced 1)
- HIVEP2 (HIVEP zinc finger 2)
- RPL36 (ribosomal protein L36)
- LOC112694756 (uncharaterized LOC112694756)
- EZR (ezrin)
- NFAT5 (nuclear factor of activated T cells 5)
- RPL18 (ribosomal protein L18)
- RPS2 (ribosomal protein S2)
- SFTPA2 (surfactant protein A2)
- S100A9 (S100 calcium binding protein A9)
- SMAD3 (SMAD family member 3)
- RPS21 (ribosomal protein S21)
- IFITM1 (interferon induced transmembrane protein 1)
- YWHAZ (tyrosine 3-monooxygenase/tryptophan 5-monooxygenase activation protein zeta)
- ANXA2 (annexin A2)
- DNAJC5 (DnaJ heat shock protein family (Hsp40) member C5)
- HLA-A (major histocompatibility complex, class I, A)
- MAN1A1 (mannosidase alpha class 1A member 1)
- CALM2 (calmodulin 2)
- HSPA8 (heat shock protein family A (Hsp70) member 8)
- IGF2BP2 (insulin like growth factor 2 mRNA binding protein 2)
- NDRG1 (N-myc downstream regulated 1)
- BPTF (bromodomain PHD finger transcription factor)
- MYO1E (myosin IE)
- ENO1 (enolase 1)
- GOLGB1 (golgin B1)
- ANKHD1 (ankyrin repeat and KH domain containing 1)
- PKM (pyruvate kinase M1/2)
- RPS27 (ribosomal protein S27)
- CSNK1A1 (casein kinase 1 alpha 1)
- RPS14 (ribosomal protein S14)
- SLC2A1 (solute carrier family 2 member 1)
- RPL28 (ribosomal protein L28)
- NEBL (nebulette)
- PSMA7 (proteasome 20S subunit alpha 7)
- PRRC2C (proline rich coiled-coil 2C)
- KRT19 (keratin 19)
- ZBTB38 (zinc finger and BTB domain containing 38)
- ABTB2 (ankyrin repeat and BTB domain containing 2)
- GOLGA4 (golgin A4)
- ARL6IP1 (ARL6 interacting reticulophagy regulator 1)

Decreased expression (100):
SDK1, GPRC5A, USP3, TMEM123, DLG1, GARS1, NDFIP1, ANKRD28, SDC4, CCND1, FAM3C, OSBPL3, NFIA, CDCP1, AHNAK, UBE2E1, GMDS, ZDHHC20, CCNL1, ITGB1, PIK3CB, RBM39, SPNS2, GORASP2, PARD6B,
TMEM39A, B4GALT5, TCERG1, NT5C2, NPEPPS, EIF2A, SLC25A36, NUP214, EPB41L4B, CMSS1, FRAS1, CTSD, NAP1L4, PPARG, FOSL1, RASA2, COG5, VCL, TRPM7, GNA13, FOXK1, AZIN1, LUC7L, VMP1, GNG12,
LRPPRC, ZFAND6, ADAM17, FAR1, PDE8A, PLAUR, BRWD1, SNX4, PTPRR, NUDT4, NAA25, NEMF, DENND4C, ZNF460, ZBTB46, PDS5B, POLR2A, ATP2C1, EED, SCD, MED23, CAPZA1, FUT8, OGA, PPP2CA,
U2SURP, CTNNA3, DHX35, RPL21, GPCPD1, UIMC1, CLASRP, PDPK1, PDK3, ALDH18A1, GPSM2, SNRPD3, WDR45B, PRKD3, CACUL1, RUFY2, USP24, FBXO28, ECD, WASHC4, PROSER2, HMGCS1, HACD2, CDK19, GID8

Set: Erdafitinib _SW1417
Erdafitinib perturbation in SW1417 cell line (Tahoe Therapeutics)
